Organism: Homo sapiens
Source: Harmonizome dataset NIBR DRUG-seq U2OS MoA Box Gene Expression Profiles
Set type: drug perturbation
Association: gene-drug perturbation associations by differential expression of gene following drug perturbation
Measurement: gene expression by RNA-seq

Increased expression (12):
- SEC61A1 (SEC61 translocon subunit alpha 1)
- RPS15 (ribosomal protein S15)
- RHOG (ras homolog family member G)
- RPL37A (ribosomal protein L37a)
- GAPDH (glyceraldehyde-3-phosphate dehydrogenase)
- UPP1 (uridine phosphorylase 1)
- PLXNB2 (plexin B2)
- COMMD4 (COMM domain containing 4)
- HSD17B10 (hydroxysteroid 17-beta dehydrogenase 10)
- FBXW5 (F-box and WD repeat domain containing 5)
- PPDPF (pancreatic progenitor cell differentiation and proliferation factor)
- TAF10 (TATA-box binding protein associated factor 10)

Decreased expression (10):
- NUP160 (nucleoporin 160)
- ST13 (ST13 Hsp70 interacting protein)
- FAM156B (family with sequence similarity 156 member B)
- HADH (hydroxyacyl-CoA dehydrogenase)
- NAT8 (N-acetyltransferase 8 (putative))
- C1QBP (complement C1q binding protein)
- USP46 (ubiquitin specific peptidase 46)
- TVP23C-CDRT4 (TVP23C-CDRT4 readthrough)
- DEMA1 (DPM1 ER membrane anchor 1)
- AGPAT1 (1-acylglycerol-3-phosphate O-acyltransferase 1)

Gene set: AC-91-WE67_10uM
Dose=10uM, Acetovanillone, NADPH Oxidase Inhibitors targeting NOX3, NOX1 (Novartis, 2214)
Link: https://pubchem.ncbi.nlm.nih.gov/compound/2214
